Set: BRD-A19500257_geldanamycin_HEC108_6.0_h_10.0_um
Species: Homo sapiens
Database: Harmonizome dataset LINCS L1000 CMAP Signatures of Differentially Expressed Genes for Small Molecules
Set type: small molecule perturbation
Association: gene-small molecule associations by differential expression of gene following small molecule perturbation
Measurement: gene expression by L1000 assay

Increased expression (43):
1060P11.3, ALDH6A1, ASNS, ATP2B1, BAG3, BAX, BEX4, CDC50B, CLIC4, CNPY3, DNAJB9, EGFR, FGFR2, FHL1, GOT1, HERPUD1, HLA-DQA1, HLA-DQB1, HSD17B6, HSPA5, HYOU1, LYZ, MAN2A1, MANF, MAP7,
MYOF, NEBL, NFE2L2, NIBAN1, NUCB2, PCK2, PCP4, PDIA3, PLCB1, PPIB, PPP1R15A, RGS10, S100A8, SEL1L3, SLC1A3, SLC7A11, SPOCK2, WARS1

Decreased expression (21):
CXCL5, PEG10, MMD, SFN, HOXC6, NRN1, SOX4, KIAA0485, HOXC4, UCHL1, TUBB2B, NFIB, CHMP4A, PTDSS1, BST2, G0S2, CPB1, MEG3, LHFPL6, LGALS1, PRSS3
